Organism: Homo sapiens
Source: Harmonizome dataset LINCS L1000 CMAP Signatures of Differentially Expressed Genes for Small Molecules
Set type: small molecule perturbation
Association: gene-small molecule associations by differential expression of gene following small molecule perturbation
Measurement: gene expression by L1000 assay

Increased expression (34):
- ASS1 (argininosuccinate synthase 1)
- PCDH9 (protocadherin 9)
- LAPTM4B (lysosomal protein transmembrane 4 beta)
- DKK1 (dickkopf Wnt signaling pathway inhibitor 1)
- FGF2 (fibroblast growth factor 2)
- TFAP2A (transcription factor AP-2 alpha)
- SECISBP2L (SECIS binding protein 2 like)
- ETV5 (ETS variant transcription factor 5)
- ATF3 (activating transcription factor 3)
- STAT1 (signal transducer and activator of transcription 1)
- CHGB (chromogranin B)
- TSC22D2 (TSC22 domain family member 2)
- 1060P11.3
- PLAT (plasminogen activator, tissue type)
- NCAM1 (neural cell adhesion molecule 1)
- RGS2 (regulator of G protein signaling 2)
- ARHGEF18 (Rho/Rac guanine nucleotide exchange factor 18)
- DNAJC6 (DnaJ heat shock protein family (Hsp40) member C6)
- AMOTL2 (angiomotin like 2)
- PRKACB (protein kinase cAMP-activated catalytic subunit beta)
- CDKN1A (cyclin dependent kinase inhibitor 1A)
- AHNAK2 (AHNAK nucleoprotein 2)
- TUBB2B (tubulin beta 2B class IIb)
- VPS28 (VPS28 subunit of ESCRT-I)
- GULP1 (GULP PTB domain containing engulfment adaptor 1)
- RBP1 (retinol binding protein 1)
- KLF10 (KLF transcription factor 10)
- HOMER1 (homer scaffold protein 1)
- STXBP1 (syntaxin binding protein 1)
- PEBP1 (phosphatidylethanolamine binding protein 1)
- MMP1 (matrix metallopeptidase 1)
- H2AC6 (H2A clustered histone 6)
- H1-2 (H1.2 linker histone, cluster member)
- ATP2A2 (ATPase sarcoplasmic/endoplasmic reticulum Ca2+ transporting 2)

Decreased expression (75):
PEA15, KRT23, STEAP1, MNDA, IGL, WFDC2, CD44, CYP4B1, DTX4, IL1R1, VCAN, PRKCH, CD59, LY75, AZGP1, VTCN1, CSTA, VEGFA, EHF, AKR1C3, CFI, GSTT1, ANO1, KRT5, KRT17,
ENO1, CD8A, SNAI2, LTF, JCHAIN, MAFB, MAPKAPK3, MDK, SERPINA1, RNASE4, COL1A2, RAB25, N4BP2L1, S100A2, ID2, CRYBG1, PLAAT4, ACSL5, CASP7, IGFBP3, SNRPB, TRIB3, MMP9, HLA-DQA1, CD52,
HOPX, GNLY, IGKC, IL1B, GUCY1A1, TM9SF3, S100A4, KRT8, KRT15, NDRG2, SPARC, WNT5A, GZMA, HLA-DQB1, ALOX15B, IGF1, CP, SELENOP, CD58, COL3A1, CA12, RTP4, SCGB2A1, GLIPR1, NRIP1

Gene list: BRD-K50387473_XMD-892_PC3_24_h_3.33_um
